BDKRB2 knockdown 96h HT29
Homo sapiens, Enrichr library L1000 Kinase and GPCR Perturbations

Set type: genes differentially expressed after knockdown, knockout, mutation or overexpression of the named gene
Resource: https://clue.io/

Up-regulated or higher (300):
ABCB11, ACKR5, ACTG1, ACTR8, AFF2, AGGF1, AHCY, AIFM1, AKIRIN2-AS1, AMFR, AMZ2, ANGEL1, ANKRD55, ANXA6, AQP3, ARHGAP33, ARL4D, ARR3, ASAP1-IT1, ATG10, AUH, BAG4, BBIP1, BCAN, BCL10,
BMP8B, BRCC3, BSN, BTNL3, C14orf93, C22orf46P, C8G, CABP5, CARS1, CBR4, CCKAR, CCL16, CD247, CDK16, CDK3, CDK4, CDKN2A, CDON, CFAP298, CHIA, CLCN2, CLEC4E, CLOCK, CNKSR2, CNOT6,
COX4I1, CRYGB, CTDP1, CXCR5, DAB1, DBT, DCHS2, DDX23, DDX28, DDX39A, DEFB4A, DFFB, DHX16, DOCK5, DPP6, DRD5, DRICH1, DUS1L, ECHDC2, EFCAB6, EIF2B5, EIF3A, EIF3D, EIF4E2, ELP3,
ENTREP3, EPHA3, ERCC4, ERICH1, ERN2, ESRRB, EXOSC5, EXTL3, EZH1, FAM86C1P, FARSA, FASLG, FAXDC2, FBL, FBXL4, FCGR2C, FOXO3, FSTL4, FZD6, GAPDH, GATAD2A, GCC1, GFM1, GK, GLI1,
GNG7, GOLGA8A, GP6, GPR15, GPR176, GPR45, GRIK2, H2BC14, H3C3, HCG4B, HDAC11, HECW1, HLA-C, HLA-DRB4, HLF, HNRNPDL, HOXD11, HS3ST3B1, HSPBP1, HYAL4, HYMAI, IKZF4, IL23A, IQSEC3, IRS4,
ITGAX, ITIH3, ITPA, KAT6B, KAT8, KATNIP, KCNJ10, KCNJ5, KCNMA1, KDM6B, KIF20B, KIF5C, KIR2DS5, KIR3DL3, KLF13, KLHL18, KPLCE, KRTAP1-1, LAMA4, LARS1, LAS1L, LDB1, LIM2, LOC100131510, LOC100131825,
LOC80054, LPO, LRFN3, LRRC23, LUZP4, MAGI2, MAK16, MAPKBP1, MARS1, MAST2, MC5R, MCUR1, MED7, MIER2, MLH3, MMP19, MMS19, MNX1, MRPS22, MTF1, MTUS2, MYO5A, MZF1, NAA35, NCF4,
NHLRC2, NLE1, NOL12, NPC1, NR6A1, NRP2, NSUN7, NTM, NTSR2, NUP214, NYX, OPCML, OR10C1, OR6A2, OR7C2, P3H1, PAPPA2, PARK7, PDCD5, PDE1B, PDE1C, PDE3A, PEX11A, PIGL, PILRB,
PKN2, PLPPR2, POLE3, POLR2F, POLR3D, PORCN, PPAN, PPCDC, PPID, PPP1R10, PRDM5, PRKAA2, PRPF3, PSG1, PSG2, PSMC5, PSMG1, PTCD3, PTGES3, PTPRJ, PTPRT, PYHIN1, RAB9A, RGS12, RNF113A,
RNF122, RPAIN, RPL13, RPL19, RPL28, RPL7A, RPP14, RPS17, RPS24, RPS8, RXRA, SCN10A, SDHAP1, SEC13, SEC22B, SEMA7A, SETDB1, SGCD, SIGLEC7, SIL1, SLC35H1, SLC38A10, SLC66A3, SMARCA5, SNU13,
SPCS3, SRGAP3, SSX3, ST13, STAG3L4, STX10, SURF1, TALDO1, TAS2R14, TBCB, TELO2, TGFBRAP1, THUMPD1, TIAM2, TIMM23, TMCO1, TMEM147, TMEM156, TMEM212, TMUB2, TNFRSF10D, TNK1, TNR, TPH1, TRIM33,
TRPV1, TTC1, TXLNG, TYMP, UQCRC1, UQCRFS1, URI1, USE1, USP29, USP6, UTP18, VCPIP1, VGLL3, WNT16, WWP2, ZBTB11, ZFAND6, ZNF221, ZNF236, ZNF263, ZNF473, ZNF580, ZNF652, ZNF668, ZSCAN5A

Down-regulated or lower (300):
ACR, ACTR3B, ADAM7, ADAMTSL3, ADCY1, ADCY8, ADD2, ADGRF5, ADIPOQ, ADRB1, AGBL2, AGER, AHI1, AKAP10, AKAP11, ALDOAP2, AMOT, AP4M1, APOF, AQP7, ARHGEF28, ARPIN, ARSL, ASL, ATAD2B,
ATP6AP1, BCKDHB, BCL2L14, BICDL1, BID, BMX, C5orf22, CACNA2D1, CACNB1, CACNB3, CAMTA1, CAPN5, CAV2, CCL27, CCR10, CD101, CD300C, CD44, CD72, CDH5, CDS1, CELSR1, CEP68, CFAP46, CHFR,
CHMP4A, CHPF, CLDN16, CLEC3B, CPLANE1, CPSF7, CRYAB, CSRP1, CUTC, CYP2A7P1, CYP2U1, CYP3A5, DDC, DDX31, DENND1A, DERA, DNAJC13, DND1, DOT1L, DPY19L1P1, DRD4, DST, DTNA, DYNC1I2, EDDM3A,
EEF1G, EFL1, EIF4EBP2, EIF4ENIF1, ELAC1, EPO, ERC2-IT1, ERMAP, ERP44, FAM131A, FBXO42, FBXW10B, FDPS, FETUB, FLT4, GABRA3, GABRA6, GABRG3, GALR2, GEM, GHRH, GJA8, GLIPR1, GPN2, GPR32,
GRIK4, GRIK5, GRM1, GRM8, GSTT1, GTSE1, H4C5, HERC4, HOXD13, HPX, HSF1, HUNK, ICAM2, ICOSLG, IDH1, IFNA6, IGLV6-57, IKZF1, IRX4, ITGA2, ITGA3, ITGA7, JAM2, KCNAB3, KCNC4,
KRT31, KRT35, KRT83, KRT8P12, LHX5, LOC100287590, LOC100288594, LOC81691, LRIT1, LSM5, LY6G6E, MACF1, MAG, MAOA, MAOB, MIOS, MMP11, MSI1, MTERF4, MYH11, MYLK3, NCS1, NCSTN, NDUFAF5, NEUROD4,
NEUROG2, NIPSNAP2, NLRP3, NMRK2, NOL10, NPY2R, NR1I2, NRF1, NRSN2, NUBP1, OCA2, OCRL, OPRM1, OR12D2, OR2H1, OTUD7B, PACRG, PAQR4, PBOV1, PCDHGA11, PCNP, PELP1, PEX10, PGAP6, PIGC,
PISD, PLEKHB1, PLEKHH3, PLPP1, PLPP2, PLSCR2, PMCH, PNMA2, POLD1, POM121L9P, PON1, POU6F2, PPP2CB, PPP3CB, PRCP, PRDM16, PRDM4, PRKAG2, PRKAR2B, PSMA5, PTPN12, PTPN3, PTPRCAP, PWP2, RAB40B,
RAD51B, RAG2, RASGRF1, RBKS, RCAN3, RFPL2, RHOC, RHOD, RITA1, RNF103, RNF7, RPL37, RPL3L, RPN1, RPS13, RTN4, SACM1L, SAMD4A, SARAF, SBSPON, SERINC1, SERINC5, SERPINB9, SFTPC, SHANK2,
SIT1, SLC12A7, SLC18A1, SLC28A2, SLC29A2, SLC2A4RG, SLC35E2A, SLC61A1, SLC9A2, SMA4, SMAD6, SMARCC2, SMU1, SNRNP27, SNX15, SORBS1, SPAG16, SPEG, SPHK2, SPRYD7, ST8SIA2, STK4, STX12, STX3, SUMO4,
SYNM, SYT17, TAAR3P, TAF10, TAF1B, TAF2, TARS1, TAS2R4, TASL, TBC1D15, TBK1, TBL1Y, TEDC2, TEX13B, TG, TINF2, TLR7, TLX2, TMCC1, TMEM238L, TNFAIP8, TOP2A, TRIM9, TRMT5, TRMT9B,
TSKS, TSPY1, TSR2, TXNDC9, UBA7, UBE2D3, UBE3C, UCP1, VSIG10, VSX1, WDR44, ZBED2, ZC3H7B, ZDHHC11, ZDHHC4, ZIC4, ZNF177, ZNF205-AS1, ZNF33B, ZNF43, ZNF432, ZNF613, ZNF696, ZNF7, ZNF813
